CITCO
Homo sapiens, Enrichr library LINCS L1000 Chem Pert Consensus Sigs

Set type: genes differentially expressed after treatment with a drug or compound
Resource: https://maayanlab.cloud/sigcom-lincs/#/Download

Up-regulated or higher (247):
ACAT1, ACTA1, ACTC1, ACTN2, ADA2, ADM, AHSP, ALAS2, ALCAM, ALDH1A2, AMPD1, ANXA1, AOPEP, APOD, AQP9, ARMCX3, ATP1B3, BAALC, BID, BLVRB, CANT1, CASP7, CCL5, CD38, CD8A,
CD9, CDC20, CDC25B, CDK19, CDO1, CEACAM5, CFD, CHEK1, CHRNA1, CKM, CNPY3, COCH, COL5A2, COPS7A, CPT1A, CRYBG1, CSGALNACT1, CSRP3, CTPS1, CTSB, CTSW, CTSZ, CXCL5, CYC1, CYP1A2,
DEPTOR, DES, DHRS7, DNTT, EFR3A, EIF5, EIF5A, ENTPD4, EPB42, EYA1, FBP1, FCN1, FERMT1, FGB, FGFR1, FHL1, FKBP11, FPGS, FSD1, G0S2, G3BP1, GABRP, GAS1, GGH, GLIPR1,
GNLY, GNMT, GNPTAB, GPD1L, GPX7, GRB14, GSTP1, GTF3A, GZMB, HACD2, HBB, HBD, HEATR1, HMBS, HNRNPL, HOXC6, HSD11B1, HSPB3, HSPB7, IFI30, IFITM1, IFITM2, IGFBP6, IKZF1, IL13RA2,
INHBA, ISCA1, ISG20, ISOC1, ITGB4, JCHAIN, KBTBD11, KLHL41, KLRD1, KLRF1, KMT2A, KRT15, KRT5, KRT6A, KYNU, LAT2, LGALS1, LGR5, LMNB1, LRRC40, LRRFIP1, LYZ, MAGEA4, MAGED1, MAOB,
MAP2K6, MAPKAPK2, MB, METAP1, MME, MN1, MPPED2, MRPL15, MT1E, MT1F, MT1G, MT1H, MT1HL1, MT1M, MT1X, MT2A, MTERF3, MUC5B, MX2, MXRA7, MYBPC1, MYL1, MYL2, MYOM2, MZB1,
NFATC3, NID1, NME4, NSF, NT5DC2, OSBPL8, OXTR, PARP4, PCOLCE, PDGFD, PENK, PF4, PKIA, PLAC8, PLBD1, PLCB1, PLXND1, PNOC, PON2, POPDC3, PPBP, PPP1R3C, PPP3CA, PRDX4, PRF1,
PRMT3, PROM1, PRPF4, PTDSS1, PTN, PXMP2, PYGM, RAB4A, RBP1, RCAN1, RCN1, RNASE2, RNF11, RNH1, RPS6KA1, S100A12, S100A8, SACS, SC5D, SEMA3C, SERPINA3, SERPINB4, SERPINB9, SERPINF1, SH3BGR,
SIDT2, SINHCAF, SLC1A1, SLC2A1, SLC2A5, SLC47A1, SLC4A1, SLC7A1, SLCO1B3, SLN, SMPX, SPCS3, SPON2, SRC, STAT4, STEAP1, STT3A, SUB1, SUCLA2, SUPV3L1, TBX21, TGFBI, TGFBR3, TIMM17A, TMSB15A,
TNNC1, TNNC2, TOP2A, TPM2, TSPAN7, TTN, TUBB2B, TUBB6, TWIST1, TXNDC15, TXNDC9, TYROBP, UAP1, UBAC1, UCHL1, VCAN, VLDLR, WDR41, WIF1, ZMYM2, ZNF185, ZNF586

Down-regulated or lower (248):
FJX1 SELENOP SPINT2 MTCL1 GASK1B CLU ENTPD1 BTBD3 ARHGDIB C3AR1 GDF15 MMP9 MGAM EFNB2 TGFBR2 CPB1 BEX3 PTPRD IER5 KCNJ2 SOD2 CHI3L2 TCF21 KRT19 HHEX
GIMAP6 ABCG1 WEE1 NBPF10 ATF3 MAST4 PBX1 FOSB DOCK4 SLCO4C1 ATP1A1 AMPD3 SPARCL1 RNF167 SQSTM1 BEX4 FN1 STX3 PRNP FST MYO1D MRPS16 CLEC3B BIK PLPP3
MSMO1 TNFAIP3 DHCR24 CSF1 WIPI1 TRAF5 APOLD1 SGPP1 STXBP6 ALOX5 NAV2 TNFRSF21 WASL SASH1 CA9 C3 AGAP1 FAM107A NEU1 GPR20 HPCAL1 LCN2 DAB2 CSNK2A2 PLAAT4
STAP2 NCF4 COBL TPSAB1 ADGRF5 MID1 ENPEP PMP22 CHN2 IER3 TLR4 CX3CR1 EDIL3 RPS6KA5 CHKA MAF TOMM34 NRP1 RAB25 AHCYL1 PEA15 INSIG1 SLPI RSBN1 RGS1
CCL19 TPCN1 ENPP1 ATP6V1E1 SNAI2 PAK1 TEX30 PDZK1IP1 ACKR3 CLDN4 CXCL10 CD22 AZGP1 EPCAM MITF FCGBP CXCL1 KCNK3 WSB1 ESM1 GUCY1A1 RAPGEF5 RBPMS KIF5B BIRC3
DNAJA3 KLK5 IRX5 INTS6 RNASE6 CITED2 ITPKB CFB PRKAR2B PMEL AKR7A2 CGA EXOC5 OSBPL1A BTK RNF128 PPP2R5E SPINK1 PDZD2 SF3B5 CPVL ARHGAP29 TSPAN4 JAG1 WFDC1
CRK PTPRN2 CDH1 AP1M2 KRT23 GBP1 EPHX1 KLK8 RAB13 HOMER3 ANXA3 CCL20 SNX10 DOCK9 SAMSN1 EPHA3 EREG ACLY FILIP1L TIMP3 CXADR PLAT TM4SF1 DIAPH2 RNASE1
TNFSF4 EPAS1 EFNA1 TPSB2 SDC4 CYP4B1 GIMAP4 FRY ITM2A SGK1 RNF146 MMP8 TOB2 EGR3 ZNF302 CXCL9 PTP4A1 CXCL14 RASSF2 TCEAL9 P2RY13 EVI2A ZNF165 PCNA POLR2I
PHACTR2 SOX9 KLF4 NRN1 GPNMB MAP7 MBP LIMCH1 NANOG CPE MGP PDE9A ADAMDEC1 SPRY1 HES1 EDEM3 KCNS3 COL15A1 TACSTD2 DNAJC12 RGS5 SOWAHC HNMT MAFF KCNJ16
IGF2BP3 LRIG1 LCP2 RGCC PLAU CHST1 TMT1A SCARB2 TOX TUFT1 FRMD4B HSPA4 CLEC2B TSPAN15 HOPX LRP2 PDE1A PCDH17 NPTX1 CLEC10A KLK7 FOXF1 SCD
